Organism: Homo sapiens
Source: Enrichr library LINCS L1000 Chem Pert
Set type: genes differentially expressed after treatment with a drug or compound
Resource: https://clue.io/

Up-regulated or higher (12):
ADH5, C5, CR2, DSG2, GHR, GRN, HSPH1, IFNGR1, IGHM, MELK, TAF6, TLCD3A

Down-regulated or lower (6):
- ADCY2 (adenylate cyclase 2)
- APPBP2 (amyloid beta precursor protein binding protein 2)
- ASPN (asporin)
- ATG12 (autophagy related 12)
- ATXN7L1 (ataxin 7 like 1)
- CALU (calumenin)

Gene list: CPC006 A375 6H-cay10618-10.0
